MERCK544
Homo sapiens, Enrichr library Proteomics Drug Atlas 2023

Set type: proteins whose abundance changes after treatment with a compound
Resource: https://www.nature.com/articles/s41587-022-01539-0

Up-regulated or higher (144):
- AHI1 (Abelson helper integration site 1)
- AKR1C3 (aldo-keto reductase family 1 member C3)
- ALDH1A1 (aldehyde dehydrogenase 1 family member A1)
- ARAP2 (ArfGAP with RhoGAP domain, ankyrin repeat and PH domain 2)
- AREL1 (apoptosis resistant E3 ubiquitin protein ligase 1)
- ARID3A (AT-rich interaction domain 3A)
- ARSB (arylsulfatase B)
- ATP2C2 (ATPase secretory pathway Ca2+ transporting 2)
- ATP8B2 (ATPase phospholipid transporting 8B2)
- BBS1 (Bardet-Biedl syndrome 1)
- CCDC167 (coiled-coil domain containing 167)
- CCNA1 (cyclin A1)
- CDC37 (cell division cycle 37, HSP90 cochaperone)
- CES2 (carboxylesterase 2)
- CNTNAP1 (contactin associated protein 1)
- COL7A1 (collagen type VII alpha 1 chain)
- COPS7B (COP9 signalosome subunit 7B)
- CRYBG2 (crystallin beta-gamma domain containing 2)
- CSNK1G2 (casein kinase 1 gamma 2)
- CTDSP1 (CTD small phosphatase 1)
- DCLRE1A (DNA cross-link repair 1A)
- DHRS1 (dehydrogenase/reductase 1)
- DHRS2 (dehydrogenase/reductase 2)
- DNPEP (aspartyl aminopeptidase)
- DOCK10 (dedicator of cytokinesis 10)
- DPY19L2 (dpy-19 like 2)
- E2F1 (E2F transcription factor 1)
- FAM221A (family with sequence similarity 221 member A)
- FAM89A (family with sequence similarity 89 member A)
- FBXO44 (F-box protein 44)
- FRRS1 (ferric chelate reductase 1)
- GALNT13 (polypeptide N-acetylgalactosaminyltransferase 13)
- GJB3 (gap junction protein beta 3)
- GMCL1 (germ cell-less 1, spermatogenesis associated)
- GNPTG (N-acetylglucosamine-1-phosphate transferase subunit gamma)
- GPN2 (GPN-loop GTPase 2)
- GPR161 (G protein-coupled receptor 161)
- GRB10 (growth factor receptor bound protein 10)
- GRK3 (G protein-coupled receptor kinase 3)
- GXYLT1 (glucoside xylosyltransferase 1)
- H3C1 (H3 clustered histone 1)
- HIF1A (hypoxia inducible factor 1 subunit alpha)
- HKDC1 (hexokinase domain containing 1)
- IGF1R (insulin like growth factor 1 receptor)
- IL17RB (interleukin 17 receptor B)
- KCTD6 (potassium channel tetramerization domain containing 6)
- KDM4D (lysine demethylase 4D)
- KIFC3 (kinesin family member C3)
- KLHL21 (kelch like family member 21)
- KLHL22 (kelch like family member 22)
- KLHL23 (kelch like family member 23)
- KMT5B (lysine methyltransferase 5B)
- LANCL3 (LanC like family member 3)
- LGALSL (galectin like)
- LMBRD1 (LMBR1 domain containing 1)
- LRRC45 (leucine rich repeat containing 45)
- LRRC58 (leucine rich repeat containing 58)
- LRRK1 (leucine rich repeat kinase 1)
- LYST (lysosomal trafficking regulator)
- MAML1 (mastermind like transcriptional coactivator 1)
- MASTL (microtubule associated serine/threonine kinase like)
- MEF2A (myocyte enhancer factor 2A)
- MIEF1 (mitochondrial elongation factor 1)
- MIIP (migration and invasion inhibitory protein)
- MLLT10 (MLLT10 histone lysine methyltransferase DOT1L cofactor)
- MRPL28 (mitochondrial ribosomal protein L28)
- MSRB2 (methionine sulfoxide reductase B2)
- MSX2 (msh homeobox 2)
- MTMR14 (myotubularin related protein 14)
- MYH15 (myosin heavy chain 15)
- MYL3 (myosin light chain 3)
- NABP1 (nucleic acid binding protein 1)
- NAGPA (N-acetylglucosamine-1-phosphodiester alpha-N-acetylglucosaminidase)
- NAV2 (neuron navigator 2)
- NFKBIE (NFKB inhibitor epsilon)
- NTAN1 (N-terminal asparagine amidase)
- NUDT18 (nudix hydrolase 18)
- OSBPL1A (oxysterol binding protein like 1A)
- PARP8 (poly(ADP-ribose) polymerase family member 8)
- PBX3 (PBX homeobox 3)
- PCDHGA10 (protocadherin gamma subfamily A, 10)
- PDE7A (phosphodiesterase 7A)
- PLD6 (phospholipase D family member 6)
- PLEKHG4 (pleckstrin homology and RhoGEF domain containing G4)
- PNKD (PNKD metallo-beta-lactamase domain containing)
- POLQ (DNA polymerase theta)
- PPT2 (palmitoyl-protein thioesterase 2)
- PRSS8 (serine protease 8)
- PRUNE2 (prune homolog 2 with BCH domain)
- PTGES (prostaglandin E synthase)
- PWWP2B (PWWP domain containing 2B)
- R3HDM4 (R3H domain containing 4)
- RAPGEF1 (Rap guanine nucleotide exchange factor 1)
- RASGRP2 (RAS guanyl releasing protein 2)
- RGS12 (regulator of G protein signaling 12)
- RNASEH2C (ribonuclease H2 subunit C)
- RPUSD1 (RNA pseudouridine synthase domain containing 1)
- S100A5 (S100 calcium binding protein A5)
- SAMD8 (sterile alpha motif domain containing 8)
- SCAND1 (SCAN domain containing 1)
- SLC16A7 (solute carrier family 16 member 7)
- SLC27A3 (solute carrier family 27 member 3)
- SLC39A8 (solute carrier family 39 member 8)
- SLC43A3 (solute carrier family 43 member 3)
- SLC6A8 (solute carrier family 6 member 8)
- SLF1 (SMC5/6 complex localization factor 1)
- SMPD1 (sphingomyelin phosphodiesterase 1)
- SNRPF (small nuclear ribonucleoprotein polypeptide F)
- SORBS1 (sorbin and SH3 domain containing 1)
- SP110 (SP110 nuclear body protein)
- SPIDR (scaffold protein involved in DNA repair)
- SPRED1 (sprouty related EVH1 domain containing 1)
- STARD4 (StAR related lipid transfer domain containing 4)
- SUPT7L (SPT7 like, STAGA complex subunit gamma)
- SYNE4 (spectrin repeat containing nuclear envelope family member 4)
- TCP11L2 (t-complex 11 like 2)
- TIMCC (TIM double twin CX3C motif chaperone)
- TIMM9 (translocase of inner mitochondrial membrane 9)
- TLE1 (TLE family member 1, transcriptional corepressor)
- TMCO6 (transmembrane and coiled-coil domains 6)
- TMEM106C (transmembrane protein 106C)
- TMEM64 (transmembrane protein 64)
- TMPPE (transmembrane protein with metallophosphoesterase domain)
- TRAF3 (TNF receptor associated factor 3)
- TRAPPC6A (trafficking protein particle complex subunit 6A)
- TRIM15 (tripartite motif containing 15)
- TRIM44 (TRIM family member 44)
- TSPAN4 (tetraspanin 4)
- TTLL4 (tubulin tyrosine ligase like 4)
- UBE2L6 (ubiquitin conjugating enzyme E2 L6)
- VCF1 (VCP nuclear cofactor family member 1)
- ZKSCAN4 (zinc finger with KRAB and SCAN domains 4)
- ZNF280B (zinc finger protein 280B)
- ZNF335 (zinc finger protein 335)
- ZNF367 (zinc finger protein 367)
- ZNF503 (zinc finger protein 503)
- ZNF57 (zinc finger protein 57)
- ZNF580 (zinc finger protein 580)
- ZNF581 (zinc finger protein 581)
- ZNF652 (zinc finger protein 652)
- ZNF653 (zinc finger protein 653)
- ZNF655 (zinc finger protein 655)
- ZNF7 (zinc finger protein 7)
- ZSCAN32 (zinc finger and SCAN domain containing 32)

Down-regulated or lower (143):
- ABCA12 (ATP binding cassette subfamily A member 12)
- ABHD17C (abhydrolase domain containing 17C, depalmitoylase)
- ADSS1 (adenylosuccinate synthase 1)
- ALDH3B1 (aldehyde dehydrogenase 3 family member B1)
- ALK (ALK receptor tyrosine kinase)
- ANGPTL4 (angiopoietin like 4)
- APOBEC3G (apolipoprotein B mRNA editing enzyme catalytic subunit 3G)
- APOE (apolipoprotein E)
- ARID5B (AT-rich interaction domain 5B)
- ARSK (arylsulfatase family member K)
- ATG101 (autophagy related 101)
- ATG13 (autophagy related 13)
- ATP13A2 (ATPase cation transporting 13A2)
- ATP9A (ATPase phospholipid transporting 9A)
- ATXN1L (ataxin 1 like)
- AZGP1 (alpha-2-glycoprotein 1, zinc-binding)
- B2M (beta-2-microglobulin)
- BAIAP2 (BAR/IMD domain containing adaptor protein 2)
- BRD8 (bromodomain containing 8)
- C1QTNF3 (C1q and TNF related 3)
- CASTOR2 (cytosolic arginine sensor for mTORC1 subunit 2)
- CCDC112 (coiled-coil domain containing 112)
- CCDC150 (coiled-coil domain containing 150)
- CCDC158 (coiled-coil domain containing 158)
- CDK10 (cyclin dependent kinase 10)
- CDK11A (cyclin dependent kinase 11A)
- CEBPA (CCAAT enhancer binding protein alpha)
- CENPT (centromere protein T)
- CLTCL1 (clathrin heavy chain like 1)
- COL17A1 (collagen type XVII alpha 1 chain)
- COX7A2 (cytochrome c oxidase subunit 7A2)
- CPE (carboxypeptidase E)
- CRADD (CARD and death domain containing adaptor protein)
- DNAJB9 (DnaJ heat shock protein family (Hsp40) member B9)
- DNPH1 (2'-deoxynucleoside 5'-phosphate N-hydrolase 1)
- DPYSL2 (dihydropyrimidinase like 2)
- ENTPD2 (ectonucleoside triphosphate diphosphohydrolase 2)
- EXPH5 (exophilin 5)
- FAT4 (FAT atypical cadherin 4)
- FGGY (FGGY carbohydrate kinase domain containing)
- FITM2 (fat storage inducing transmembrane protein 2)
- FKBP14 (FKBP prolyl isomerase 14)
- FKBP1A (FKBP prolyl isomerase 1A)
- FKRP (fukutin related protein)
- FTH1 (ferritin heavy chain 1)
- FTL (ferritin light chain)
- FYRD1 (FYRN and FYRC domains INO80 complex interactor 1)
- FZD3 (frizzled class receptor 3)
- GALNT11 (polypeptide N-acetylgalactosaminyltransferase 11)
- GMIP (GEM interacting protein)
- GNB5 (G protein subunit beta 5)
- H1-4 (H1.4 linker histone, cluster member)
- HID1 (HID1 domain containing)
- HSBP1 (heat shock factor binding protein 1)
- IER5L (immediate early response 5 like)
- IFT88 (intraflagellar transport 88)
- IGFBP3 (insulin like growth factor binding protein 3)
- IRX4 (iroquois homeobox 4)
- ISL2 (ISL LIM homeobox 2)
- KCTD17 (potassium channel tetramerization domain containing 17)
- KPNA5 (karyopherin subunit alpha 5)
- KSR2 (kinase suppressor of ras 2)
- LMBR1 (limb development membrane protein 1)
- LSM10 (LSM10, U7 small nuclear RNA associated)
- LTBR (lymphotoxin beta receptor)
- LTO1 (LTO1 maturation factor of ABCE1)
- MANF (mesencephalic astrocyte derived neurotrophic factor)
- MAP3K1 (mitogen-activated protein kinase kinase kinase 1)
- MB21D2 (Mab-21 domain containing 2)
- MED8 (mediator complex subunit 8)
- MGA (MAX dimerization protein MGA)
- MIPOL1 (mirror-image polydactyly 1)
- MITD1 (microtubule interacting and trafficking domain containing 1)
- MOCS2 (molybdenum cofactor synthesis 2)
- MRPS33 (mitochondrial ribosomal protein S33)
- MT1E (metallothionein 1E)
- MT1X (metallothionein 1X)
- N4BP2L2 (NEDD4 binding protein 2 like 2)
- NBPF20 (NBPF member 20)
- NDFIP2 (Nedd4 family interacting protein 2)
- NEIL1 (nei like DNA glycosylase 1)
- NKX2-8 (NK2 homeobox 8)
- NMRK1 (nicotinamide riboside kinase 1)
- NPTN (neuroplastin)
- OGG1 (8-oxoguanine DNA glycosylase)
- PAH (phenylalanine hydroxylase)
- PBLD (phenazine biosynthesis like protein domain containing)
- PDE2A (phosphodiesterase 2A)
- PGK2 (phosphoglycerate kinase 2)
- PIGL (phosphatidylinositol glycan anchor biosynthesis class L)
- PIP (prolactin induced protein)
- PIP4P2 (phosphatidylinositol-4,5-bisphosphate 4-phosphatase 2)
- PLEKHJ1 (pleckstrin homology domain containing J1)
- PLXNA3 (plexin A3)
- PLXND1 (plexin D1)
- POF1B (POF1B actin binding protein)
- PPP1R15B (protein phosphatase 1 regulatory subunit 15B)
- PRAF2 (PRA1 domain family member 2)
- PRDM15 (PR/SET domain 15)
- PRMT6 (protein arginine methyltransferase 6)
- PTTG1IP (PTTG1 interacting protein)
- RAB33B (RAB33B, member RAS oncogene family)
- RABEP2 (rabaptin, RAB GTPase binding effector protein 2)
- RALGAPA2 (Ral GTPase activating protein catalytic subunit alpha 2)
- RNF41 (ring finger protein 41)
- RPL26 (ribosomal protein L26)
- RPL30 (ribosomal protein L30)
- SAP30 (Sin3A associated protein 30)
- SAXO6 (stabilizer of axonemal microtubules 6)
- SDR16C5 (short chain dehydrogenase/reductase family 16C member 5)
- SERF2 (small EDRK-rich factor 2)
- SHC4 (SHC adaptor protein 4)
- SLC25A39 (solute carrier family 25 member 39)
- SLC3A2 (solute carrier family 3 member 2)
- SLC9A1 (solute carrier family 9 member A1)
- SLC9A7 (solute carrier family 9 member A7)
- SMAP1 (small ArfGAP 1)
- SP100 (SP100 nuclear body protein)
- SP6 (Sp6 transcription factor)
- SULF2 (sulfatase 2)
- TACSTD2 (tumor associated calcium signal transducer 2)
- TCF19 (transcription factor 19)
- TFPI (tissue factor pathway inhibitor)
- TMEM9 (transmembrane protein 9)
- TNFAIP8 (TNF alpha induced protein 8)
- TOB2 (transducer of ERBB2, 2)
- TOMM7 (translocase of outer mitochondrial membrane 7)
- TOR1AIP2 (torsin 1A interacting protein 2)
- TRAF6 (TNF receptor associated factor 6)
- TRANK1 (tetratricopeptide repeat and ankyrin repeat containing 1)
- TRIM32 (tripartite motif containing 32)
- TSPAN14 (tetraspanin 14)
- TSPAN3 (tetraspanin 3)
- TSTD2 (thiosulfate sulfurtransferase like domain containing 2)
- ZBTB38 (zinc finger and BTB domain containing 38)
- ZEB1 (zinc finger E-box binding homeobox 1)
- ZNF189 (zinc finger protein 189)
- ZNF408 (zinc finger protein 408)
- ZNF525 (zinc finger protein 525)
- ZNF544 (zinc finger protein 544)
- ZNF566 (zinc finger protein 566)
- ZNF672 (zinc finger protein 672)
- ZNF689 (zinc finger protein 689)
